Silenced gene: FEN1
Species: Homo sapiens
Database: CM4AI KOLF21J CRISPRi Gene Perturbation Atlas, Harmonizome

Up-regulated genes (281):
A3GALT2, ACMSD, ACOT1, ACSM1, ADAD2, AICDA, ALOX15, ANKRD13B, ANKRD63, APOL1, AREG, ASRGL1, ATF6B, ATRIP, AVPR1B, AWAT1, BAAT, BAHCC1, BDKRB1, BMP8B, BNIP5, BTNL2, C20orf144, C2CD4B, C5AR2,
C9, CADM2, CALHM5, CALML6, CAMK2D, CAPN3, CATSPER3, CCDC13, CCDC83, CCDC92, CD200R1, CD300LG, CD34, CD70, CD8B, CDH10, CDH8, CDK5R2, CDK7, CDKN2A, CDO1, CDR2L, CELA3B, CEP83, CFAP144,
CFAP45, CFP, CIBAR2, CLCF1, COPZ1, CPD, CRELD2, CSNK2A3, CTAGE4, CUL4B, CX3CR1, CYBB, CYP2C18, CYP3A4, DCST1, DDTL, DHRS3, DOCK6, DUSP8, DUXB, EBF2, ECEL1, EMP1, ENPP6, EPCAM,
EPHA10, ERICH4, ERVFRD-1, ETHE1, EXOC1L, FAM177B, FAM181B, FAM3D, FAM81B, FATE1, FBXO47, FGF4, FLII, FRK, G6PC1, GABRA1, GAD1, GALNTL5, GBX2, GJA10, GJA3, GLP2R, GOLGA6C, GOLGA6L10, GOLGA6L24,
GP1BB, GPR22, GPR50, GPR88, GRHPR, GSC2, GSTA1, GUSB, HAPSTR2, HBA2, HBZ, HCRTR1, HEBP1, HGF, HK3, HLA-DRB5, HNRNPA0, HSP90B1, HSPA5, HTR2A, HUS1B, IFITM5, IL12RB1, IL5, IL5RA,
ILDR2, IRAG2, IRF5, ITGA8, ITPKA, ITPR1, KCNC2, KCNE4, KCNJ4, KCNRG, KHDC3L, KMT5A, LANCL3, LGALS12, LGALS3BP, LMOD3, LOC107986837, LRRC43, LRRC61, LRRK2, LYNX1, LZTS2, MAPK8IP2, MATN2, MIA,
MLC1, MOS, MPO, MRPL15, MSANTD1, MSX1, MUC6, MYEOV, MYMK, NAT16, NBPF10, NEURL3, NKX2-6, NLRP14, NLRP3, NOTCH2NLB, NOTCH4, NR4A3, NRDC, OAS2, OLFML3, OLIG3, OPCML, OR2B6, OR6F1,
OVGP1, P2RX7, P2RY13, P4HB, PAEP, PARP3, PCDHB6, PCDHGA12, PDIA6, PDLIM1, PEAR1, PEG10, PGK2, PHF2, PIK3CD, PITX3, PLCB3, PLCXD3, PPP1R14C, PPP1R14D, PRAM1, PRDM1, PRDM2, PRM1, PRRX2,
PRSS50, PSCA, PTGER2, PTH2, PTP4A1, QNG1, R3HDM1, RASL11A, RASSF10, RBP5, RHAG, RNF113B, RPSA, RSPO1, RTN4RL1, S1PR2, SAMD7, SCNN1D, SETDB2, SFTA2, SGCB, SH2D1B, SIGLEC16, SLC27A2, SLC29A1,
SLCO1C1, SMIM23, SMIM31, SPATS1, SPDL1, SPEGNB, SPMIP9, SPON2, SPTAN1, SRD5A3, SRPX2, SST, SSX3, ST3GAL3, STARD5, STT3A, SYCP3, SYS1, SYT15, TBC1D15, TBC1D3L, TBX1, TBX5, TBXT, TDRD9,
TEX13C, THTPA, TLR6, TMEM176B, TMEM236, TMEM52B, TNFRSF10B, TPTE2, TRIM29, TRIM50, TRPA1, TRPV5, TSHZ1, TST, TTBK1, TXLNB, TYW2, UCP3, UMOD, USH1G, WDCP, ZBTB16, ZFHX4, ZNF274, ZNF324,
ZNF517, ZNF540, ZNF567, ZNF581, ZNF750, ZNF831
